Gene set: CPC017 NPC 24H-jak3 inhibitor vi-10.0
Species: Homo sapiens
Database: Enrichr library LINCS L1000 Chem Pert
Set type: genes differentially expressed after treatment with a drug or compound
Resource: https://clue.io/

Up-regulated or higher (60):
P4HA2, IL13RA1, RBCK1, OSBPL7, PKLR, CEP57, CDC42EP4, MAP2K2, ADAT1, ECEL1, TBC1D1, IGKC, ARIH1, MLNR, STK38, COL4A3, DEPTOR, CDK10, CFH, CCND2, ZSWIM8, NCK1, TAF6, HUS1, POU4F2,
SHTN1, APOBEC3A, PWP1, APBA1, NEU2, MEIS3P1, NBR1, MTMR7, CTSE, IFT122, NCR3, FRZB, UBQLN2, ITGA2B, WNT7A, APOBEC3B, NRXN2, DUSP6, CLCNKB, COPZ1, MT1G, WSB2, CYP1A2, FMO5, PRAF2,
XPNPEP2, C2orf68, KRT4, SYNRG, ABCC5, MLEC, AMHR2, KANSL1L, P2RY2, COMMD8

Down-regulated or lower (66):
- POP4 (POP4 ribonuclease P/MRP subunit)
- ARHGAP33 (Rho GTPase activating protein 33)
- ASAH1 (N-acylsphingosine amidohydrolase 1)
- ATG4A (autophagy related 4A cysteine peptidase)
- EIF3M (eukaryotic translation initiation factor 3 subunit M)
- FASTKD1 (FASTK mitochondrial RNA regulator 1)
- GNAI3 (G protein subunit alpha i3)
- ARHGAP15 (Rho GTPase activating protein 15)
- DDR1 (discoidin domain receptor tyrosine kinase 1)
- CDKN2D (cyclin dependent kinase inhibitor 2D)
- LRRC15 (leucine rich repeat containing 15)
- AKT1 (AKT serine/threonine kinase 1)
- YME1L1 (YME1 like 1 ATPase)
- BID (BH3 interacting domain death agonist)
- ABHD5 (abhydrolase domain containing 5, lysophosphatidic acid acyltransferase)
- EIF5A (eukaryotic translation initiation factor 5A)
- BECN1 (beclin 1)
- APOE (apolipoprotein E)
- BAK1 (BCL2 antagonist/killer 1)
- BLOC1S1 (biogenesis of lysosomal organelles complex 1 subunit 1)
- BCLAF1 (BCL2 associated transcription factor 1)
- CEACAM5 (CEA cell adhesion molecule 5)
- NPR2 (natriuretic peptide receptor 2)
- ADCY2 (adenylate cyclase 2)
- DDX52 (DExD-box helicase 52)
- DHRS12 (dehydrogenase/reductase 12)
- AICDA (activation induced cytidine deaminase)
- ASPH (aspartate beta-hydroxylase)
- IER3 (immediate early response 3)
- DRD1 (dopamine receptor D1)
- ADI1 (acireductone dioxygenase 1)
- FXR1 (FMR1 autosomal homolog 1)
- HESX1 (HESX homeobox 1)
- CALM1 (calmodulin 1)
- BLCAP (BLCAP apoptosis inducing factor)
- BIRC3 (baculoviral IAP repeat containing 3)
- ACSBG1 (acyl-CoA synthetase bubblegum family member 1)
- ADPRH (ADP-ribosylarginine hydrolase)
- RPS6KA1 (ribosomal protein S6 kinase A1)
- AKR1C1 (aldo-keto reductase family 1 member C1)
- ADCK2 (aarF domain containing kinase 2)
- PRDM16 (PR/SET domain 16)
- DOCK9 (dedicator of cytokinesis 9)
- IFNA2 (interferon alpha 2)
- CD7 (CD7 molecule)
- GNL3LP1 (G protein nucleolar 3 like pseudogene 1)
- ANK2 (ankyrin 2)
- CALM3 (calmodulin 3)
- CUL9 (cullin 9)
- DPT (dermatopontin)
- SKP1 (S-phase kinase associated protein 1)
- TWF2 (twinfilin actin binding protein 2)
- EMP1 (epithelial membrane protein 1)
- DYNC2LI1 (dynein cytoplasmic 2 light intermediate chain 1)
- EPHX2 (epoxide hydrolase 2)
- BLVRA (biliverdin reductase A)
- CPNE6 (copine 6)
- GULP1 (GULP PTB domain containing engulfment adaptor 1)
- HGF (hepatocyte growth factor)
- CRYGC (crystallin gamma C)
- CDH4 (cadherin 4)
- VCL (vinculin)
- STAMBP (STAM binding protein)
- ARHGAP32 (Rho GTPase activating protein 32)
- CLEC7A (C-type lectin domain containing 7A)
- BLZF1 (basic leucine zipper nuclear factor 1)
